Organism: Homo sapiens
Source: BioGRID ORCS
Library: Human CRISPR Library v.1.1 (CRISPRn, knockout, Cas9)
Format: Pool, negative selection
Genes scored: 17995
Analysis: BAGEL
Hit criterion: Score.1 (Bayes Factor) > 0.0
Study: Behan FM (2019), PMID 30971826

Hits (1426):
XAB2, UBL5, SNRPF, SNRPE, SNRPD3, SNRPA1, SF3B5, SF3A3, RPS7, RPS4X, RPS3, RPS29, RPS28, RPS23, RPS15, RPS14, RPL6, RPL37A, RPL34, RPL31, RPL18A, RPL13, RGPD6, RBM39, RAN,
PRPF19, PLK1, PHF5A, PHB2, NPIPA5, NOP58, SNU13, NDUFC2-KCTD14, HSPA8, FAM86B1, DHDDS, DDX56, CDC27, CCT4, BCL2L2-PABPN1, ATP2A2, RPS21, SRP54, SOD1, PRPF38A, RPL5, RPL15, H2BC7, LRR1, ATP6V0C,
RPL21, KIF11, DARS1, AURKB, PRELID1, THOC2, MAT2A, PSMA1, DAD1, GTPBP4, ORC6, TOP2A, DYNC1I2, NARS1, UBE2I, CDK1, RPS12, LSM5, IMP3, CSE1L, RHEB, ABCE1, PUF60, PSMA6, NEDD8,
USP39, DHX9, GTF2A2, RPL23, XRCC6, PCNA, WDR33, RPL3, TUBB, CDC7, RPS19, SF3B3, UBA52, RPS8, CCT6A, H2BC3, SNRPD1, POLR2A, ATP6V1A, GSPT1, SPOUT1, MED11, PRELID3B, KIF23, AARS1,
RPA3, HMGCS1, EIF1AX, DDX54, ACTR10, EIF4E, GINS1, NDUFB3, H3C14, ATP6V0D1, H3C13, HNRNPK, ARIH1, RPL12, RPL19, MAD2L1, GTF2B, RBX1, SEC61A1, YRDC, PSMA2, PKMYT1, RABGGTB, RANGAP1, SF1,
CDC16, POLR2F, SMU1, RPL11, NIP7, ANAPC10, CLP1, FGFR2, SRSF7, IGBP1, PAK1IP1, ZNHIT2, TRMT112, MCM7, MFAP1, GNL3, FAU, SS18L2, POLD1, PHB1, TCP1, LARS1, ERH, RPS11, TXNL4A,
TFAM, LSM2, SRSF3, RPS20, RPL36, PRPF31, CFAP298, COPB2, YARS1, CENPM, SART3, CCT3, PLGLB2, LTO1, ESPL1, RPL10A, CHMP2A, EIF3B, RPA1, COPA, RPL8, CARS1, BOLA3, POLR2B, LSM3,
RPAP1, PSMA7, RBM17, DUT, CDC123, POLR3B, POLR1F, ISCU, TOMM22, COPB1, TSR2, RPS24, EEF1A1, DKC1, DDX39B, POLR3A, MED20, INTS11, RRN3, EIF4A3, NAA50, RPS15A, CCT8, SF3B6, FARSB,
CCNH, ZNG1C, RCC1, CCT2, RPS9, SPC24, GTF2E2, LONP1, RPL30, BANF1, QARS1, EXOSC6, PSMB5, DAP3, RPL26, ALG2, PSMC4, GMPS, MRPS11, SNRPG, PSMC6, WEE1, RNMT, HNRNPL, RRM1,
EIF3F, PSMA3, COX17, SSX2, SDE2, TUT1, CRNKL1, SRSF2, ALYREF, POLR2C, CWC22, RPL32, TRNT1, ALG1, LSM4, CKAP5, BIRC5, PSMC2, SUPT16H, SNAPC4, ERCC3, LSM7, AAMP, CDK9, MED31,
PPIL1, SPC25, COPS2, AK6, TMA7, PSMB3, RPS16, VMP1, RRM2, DDX18, ISCA2, OPA1, EEF2, RPS5, SKP1, GINS2, H2BC9, EFTUD2, SBDS, RPLP2, EIF6, EXOSC9, RBMX, PPP1R12A, VPS25,
POLR2L, RPL4, H2BC4, FECH, PAM16, MVK, DTYMK, KAT8, BOP1, RPL27A, DONSON, MAK16, FARSA, NPLOC4, PSMD11, COPS5, RBM25, PSMD12, AQR, NCBP2, RPL22, CTCF, EIF3A, SDAD1, PSMC3,
COQ4, RPL35A, MED4, RSL1D1, DTL, WDR82, SF3A1, RAD21, NUDT21, DBR1, KIN, VPS28, GARS1, PSMD3, PSMB4, RIOK1, RBBP6, EIF2B3, CTDP1, CHAF1B, MCM2, FIP1L1, NAA38, SNRPD2, NDUFB9,
SKA1, EIF3G, DHX37, DNTTIP2, YBX1, PAFAH1B1, HINFP, EIF3I, MRPS34, COPS6, RACK1, EIF3D, EIF3C, MRPS21, TPX2, RPL23A, MCM6, MYC, PMPCB, TTC27, ANAPC1, RPL17, TICRR, H2AC14, PPP1CB,
POLR3C, RPS13, CPSF3, RPL14, CRKL, RFC5, EIF2B2, METTL17, U2AF1, SF3B2, PFDN2, YJU2, WDR1, CENPC, XPO1, PRMT1, GPN2, SUPV3L1, POLR2E, PPP1R7, EXOSC3, POLR2H, PWP2, RTF2, IPO13,
SF3A2, ANKLE2, SRP19, MZT1, CLNS1A, THOC7, GTF2E1, SAP30BP, PSMD6, FBXO5, NAPA, RBM14, NOL6, CDC20, UROD, PRCC, TRAPPC3, SNAPC2, PSMD1, SLU7, RPS18, POLR3H, RPS25, DENR, RRP15,
VCP, KIF18A, SEC61G, MRPS10, VDAC1, ATP6V1G1, PHAX, YAE1, CENPN, SNAPC1, TRIM49D1, NUP160, RPLP0, PSMA4, HCFC1, LAS1L, POLR2D, RPF2, MED28, TUBA1C, RPS6, KARS1, UTP4, LIAS, CDC45,
GRPEL1, PGAM4, ZNF431, WARS1, CENPK, ABCF1, CRCP, MLST8, NDUFS2, NIFK, TOP3A, CENPA, SUCLA2, CHEK1, GGPS1, RUVBL2, RPL27, RPL7, ACTR2, BUD23, NUP93, MARS1, RUVBL1, ANAPC4, CIAO1,
CACTIN, RFC4, PTPN11, RPP38, SNAPC5, CCT7, DHFR, RPP40, TTC1, POP5, HNRNPH1, SMC4, ARPC3, MRPL34, NDUFA6, CIAO3, ADSS2, RNPS1, SLC25A3, SETD1A, DHFR2, TUBA1B, LCE1E, GPN3, PRC1,
MRPL41, BIRC2, EIF2B4, EPRS1, MRPL1, SCFD1, EXOSC2, POC1B-GALNT4, TARS1, UPF2, NUBP1, PPAN, ABCB7, HNRNPC, NOP16, HSPE1, CTNNBL1, NUTF2, SNRNP70, EEF1G, DIMT1, MRPL18, DDX27, RPL37, WRN,
MED6, MRPL11, WDR3, AHCTF1, NHP2, EIF3M, KNL1, MRPS18C, INTS4, UTP11, MRPL23, SNAPC3, YWHAE, VHL, PPWD1, MAGOH, TPT1, PSMC5, EXOSC8, IQCB1, LSG1, CENPE, RPLP1, NUS1, RPS27A,
EIF5A, NSF, WDR12, LCE1A, OGDH, EXOSC4, USP17L5, SPANXC, AMY1B, EIF1, ATP6V1E1, EIF2S1, EXOSC7, ITGAV, UBB, PLA2G10, RARS1, NUCLEOLIN, LCE1C, KRTAP5-10, ARHGAP11A, TIMM22, GTF2H2, ATR, UVRAG,
ELOB, ELL, CINP, TRAPPC8, NDUFA11, NSA2, DDX10, UBE2C, GTF2H2C, TTI2, RACGAP1, PRPF4, MRPS25, MED17, GNL3L, DHX15, SLC9B1, MTBP, SNRNP200, PSMD7, SSU72, TANGO6, CHCHD4, INCENP, PSMB1,
INTS8, RAD17, RRP1, PRAMEF5, CDK11A, ZCCHC9, H2BC11, PHGR1, DDX59, SARS1, SF3B4, RNF113A, NCBP1, BARD1, MAD2L2, MCM4, RAMAC, HAUS1, KPNB1, MRPS35, ATP6V1B2, BUB3, U2SURP, PSMB7, ISCA1,
UQCRQ, PISD, TUBGCP3, NDUFC2, VARS2, PSMB2, PCID2, TOP1, TPR, MRPS5, H2BC15, RRP9, RNF20, LAMTOR3, NMD3, GLRX5, WDR43, TFB2M, MDN1, TOMM40, BUD31, MED14, COX6C, HSP90B1, CENPW,
ZNF335, RPL22L1, UBTF, LLPH, CSTF3, MRPL45, HIKESHI, TTI1, FKBP1A, PYURF, RBM22, MRPS33, PTP4A1, DLD, DDX47, NDUFAB1, CDC6, CCT5, GPX4, ZNF486, RIOK2, PRPF40A, RBMXL1, TIPIN, PSMA5,
DCTN5, SUPT5H, CHMP4B, PPP3CB, CNOT7, KCMF1, KANSL2, FCF1, UBE2M, PMF1-BGLAP, RCL1, COX7C, POLA2, GNL2, PSMG4, CDT1, PPP1R11, RFC3, COPE, EZH2, COX19, CDK7, HEATR1, NAT10, MED30,
CDK4, USPL1, ATP5F1A, 729574, EIF2S2, TUBGCP4, BRIX1, UQCRFS1, GOLGA6A, SNRPB, PALM2AKAP2, SRSF1, THOC3, MRPS14, MPHOSPH10, NOA1, PFDN4, PGGT1B, LYRM4, NDC80, NUP214, NAE1, FAM133A, HTATSF1, TONSL,
ISG20L2, NUP133, CDC73, NKAP, ADAM10, PCBP2, GUK1, PRPF39, MRPL10, POLR1C, DHX16, SF3B1, SENP6, MRPL36, DDX42, DEFB129, NOL10, LCE3D, POLD3, TMX2, SSX4, HAUS4, AURKA, FDX2, RPA2,
CNGA1, NAA10, DHX8, GTF2F2, POLR2G, PTTG1, MRPL40, NDUFS5, TXN, EMC1, ATP6AP2, ATP6V1H, NOL12, COQ2, MRPL35, RBMX2, IFITM3, NRF1, NCAPG, POLE2, COA5, PABPC1, SMS, DNLZ, HJURP,
MRPL54, DPH3, FAM32A, VARS1, MRPL57, ZNG1A, YWHAZ, RPL38, MRPL48, GRB2, RPL35, ILF2, IFNA5, PNPT1, MED7, KRTAP5-7, SNUPN, TP53RK, NCK1, CPSF2, UBE2L3, WDR70, EEF1AKMT1, NELFCD, CDC26,
MRPS24, EED, PDCD7, RHOQ, ARHGAP11B, MRPL46, TNPO3, YARS2, FNTA, MRPL38, CSNK2B, H2AJ, SDHC, POLR3F, AFG2A, BPTF, SLC25A33, NUP98, RAD1, GPKOW, TTF1, ORC1, RPSA, GOT2, RPL7L1,
HAUS3, DARS2, TFB1M, HYPK, RPP14, IPO11, NDUFS8, LCE2A, DHX36, MPPE1, DDB1, NUF2, SUPT6H, TRRAP, BRF1, XRN2, CHMP6, TIMM10, TWF1, SON, PAPOLA, ELAC2, RPS2, HAUS7, COIL,
UFD1, BRF2, NCKAP5L, DAZL, ATF4, NFS1, CEP55, VIRMA, FBXW11, ALG13, MARS2, U2AF2, RPL13A, ZPR1, SMC5, ZNF91, TIMMDC1, 9142, NUP155, GABARAP, NOP9, KRTAP4-11, DGCR8, COX20, INTS9,
NDUFB7, TBCA, ZFX, SLC25A40, SNRNP40, MTRF1L, FAM133B, BCCIP, HAUS8, MPRIP, SACM1L, AGBL3, LSM6, DDX3X, PLA2G12A, UGT1A5, MIS18BP1, ATP6AP1, CDC5L, LMO7DN, NRDE2, GRWD1, EXOC1, PFDN6, DDX20,
CCNK, UBA2, MCMDC2, RPL18, ARGLU1, PPIL2, SKA3, RGS13, DYNLRB1, SNW1, TRIM37, ABT1, MRPL21, RPUSD4, ACLY, BCAP29, EP300, RBM8A, SSB, FBL, PMF1, RBBP4, DDX52, DDX49, PSMC1,
PFDN1, NAA15, SNRNP27, POLD2, TM2D2, CDK2, CYP3A43, COX7B, ZMAT5, TTC19, MCM5, MTG2, HNRNPH3, SPANXN4, ARCN1, EAPP, TIMM13, NUCKS1, NCOA6, RAB28, SHLD1, MRPL58, MRPL53, NEDD1, SDHB,
HEPN1, SART1, UTP20, SURF6, SCGB1C1, TSLIG1, NIT2, SKA2, GEMIN8, AASDHPPT, MRPS31, VTI1B, USP46, LIN9, RINT1, MRPL43, TWNK, MFN2, H2AC12, H3-4, MRPL37, WDR5, NUP54, RICTOR, SLC35B1,
RPL24, NARS2, BYSL, MIA2, SUGT1, ATL1, SRRT, TOPBP1, CRLF3, SNTA1, SCD, SPCS3, NUP35, IBA57, AKIRIN2, GSK3B, CIAO2B, PRPF6, PELP1, RPL36A, RPL7A, ANGPTL5, RAE1, EIF3CL, DR1,
HGS, MT1E, NDUFAF1, SPRTN, UXT, TAF6, SPDL1, GTF2I, MRPL55, TAF1B, POLR2I, SKIC8, NCAPH, ZNF425, MTREX, FAM91A1, MRPL28, ARF4, VDAC2, NDUFAF3, PRKRIP1, TMEM184C, MTERF3, BNIP3, PES1,
TUFM, TMA16, BTAF1, PPP4C, FAM25A, BUB1, ZNF706, UQCRC2, DNAJB6, UBE2V1, CWF19L1, DNAJA3, DEFB103A, ALG5, RBM44, ALG11, SAE1, EIF5, RAD51, NOLC1, EIF2S3, KRTAP5-6, THOC1, TRIAP1, METTL16,
PRPF8, SAMM50, MRPL32, HIGD2A, WDR77, MIX23, PLK4, RRS1, MED22, CIMAP3, PSMG3, CUL3, WDR74, NPM1, MEPCE, ARL1, POP4, VN1R2, DNM2, POTEI, RMP64, LIN52, MRM2, PTEN, MRPS22,
DUXA, NUMA1, ZNF207, RNGTT, MRPL17, PCMTD2, SMC1A, XRN1, RAP2C, TTK, H2AC20, GPN1, PNO1, WDR25, RFT1, ESS2, ATP5F1D, AGL, PAICS, BMS1, PLRG1, MRPS18B, EBNA1BP2, CDC37, GTF2A1,
COPZ1, NCAPD2, ACTG1, RRP12, COMMD3, IPO7, NVL, RPE, CCNYL1, CFLAR, ATP5PO, MRPL4, CCDC59, PIGW, GTF3C2, TJAP1, H2AC17, CHERP, BNIP1, URI1, LSM11, EIF5AL1, ZNF98, SGCD, RBMS1,
WBP11, SNX6, WDHD1, EHMT2, ARL2, MRPL50, POU2F1, DNAJC8, C5orf15, DBF4, TAF1A, SAP18, HDAC3, SMG1, USP10, PSMD13, EIF2B5, POLRMT, MRPS2, SLBP, COPS8, FPR2, CCNA2, SLC7A6OS, MRTO4,
NMT1, POLR1A, CTR9, ZWINT, NDUFA12, DDX41, CTDNEP1, ANGPT1, NOL9, RPS6KB1, EIF3J, UTP25, ZBED11, SEC63, RAC1, SEC14L1, COX6B1, GBF1, CNOT3, H2AC18, MAPK1IP1L, DNAJA1, PIGY, DCTN4, MRPS18A,
RCOR1, DPY30, MCTS1, NPY1R, UBFD1, EMC7, TIMM44, UCHL5, TUBGCP6, COX5A, MCM3AP, NDUFAF7, BRD4, LUC7L3, RABL2A, NME2, NDUFA13, SUZ12, H2AC19, NDUFB4, PRPF18, RAB5A, TSG101, NDUFAF6, FCGR1BP,
HNRNPU, CARS2, AP1S2, UFC1, ANKMY2, PABPN1, POLR1H, SRFBP1, TXNL4B, CDADC1, USP5, SCAF1, RTF1, NUBP2, SMARCA5, MRPL15, CRIPT, NFKB1, STARD7, ATP5MGL, RNPC3, NRDC, ECD, ADH5, AFG3L2,
ELOC, DNAJC17, CLSPN, POLR1B, KRTCAP2, LAGE3, IARS1, TAS2R39, SELENOK, NOL7, EPS15L1, ZNRD2, EIF4G1, HMGCR, SOX2, NDUFAF8, MRPL19, CAPZB, PARP11, CASP3, RPP21, MITD1, SRPRA, MANF, IMMT,
PSMD14, UBA1, CD9, PRPF38B, MAD2L1BP, LYRM2, DDOST, ZCRB1, BRD7, PA2G4, MYCBPAP, ATP5F1C, DIPK1A, RSL24D1, BET1, SPINK9, LUM, ARPC4, REV3L, DSEL, FXN, NDUFB2, ZRSR2, ANAPC11, STK3,
TRAF4, EEF2KMT, SFPQ, XRCC2, TAF10, UBE2H, EFNB2, MRPL3, DROSHA, DDX21, H2BC6, LCE1F, COPRS, MED27, METTL15, RTN4IP1, HSPA5, BCAS2, MRPS26, LIPA, PNN, PPA1, MRPL27, ZC3H8, MRPS23,
ACAD9, ADAMTS10, CRTAM, MED21, SRP9, USP7, PDSS1, RHOT1, BAK1, ZC3H18, HESX1, RWDD4, DMAC2, CCNL1, NDUFA8, UBE2D2, NPHP3, CFH, IL23A, PCGF1, UBE2D3, SPDYE1, DHX38, DIP2B, LIPT1,
AGR3, NCKAP1, FTSJ3, MRPL16, ATP6V0B, MAP2K4, CDCA8, ING3, ERCC2, THOC5, NDUFB8, PRKAG1, DEFB103B, TRAF2, C12orf75, POP1, ACTR6, TRAPPC2, STKLD1, WAC, SMC3, NDUFC1, WDR36, DCTN6, DIS3,
LRRC28, PCBP1, ACAP2, L3MBTL3, SEC62, KBTBD4, LAMTOR2, CAAP1, INO80, SEC14L2, S100A10, SCARF1, MIS12, CRLS1, PCYOX1, CDC42, MAEL, THG1L, NDUFB1, SEH1L, POP7, ARMC7, SRCAP, RPL36AL, ANAPC2,
DYNC1H1, HAUS6, H3C15, C5orf52, PCMTD1, PRKAG2, MAX, PDCD5, ZNF484, GNA13, FSAF1, VN1R1, AKT1, CCDC90B, EIF2B1, SMC6, WDR44, ARHGEF35, NDUFAF4, MYBBP1A, CPA6, ALG14, SYMPK, SLC30A6, DYNLT2,
GTF2H5, TUBGCP5, NUP62, TMEM161B, PKN2, LUC7L2, EEF1B2, NDUFAF5, H1-2, ZFAND1, C3orf62, PPIA, TRAPPC11, TCEAL1, PMPCA, ERLN, MRPS30, SAT2, NEMP2, VGLL3, IFNA2, RRP7A, NUCB2, HARS1, RBBP5,
AP3S1, BIVM, BRD2, VPS18, NMNAT1, ATP1B1, TIMM29, PREB, NDUFAF2, BAP1, ZNF689, SYF2, NOP10, LARP1B, MMGT1, HMGN5, GTF2F1, RRAGA, MTOR, LTF, CHAF1A, OPRPN, SSRP1, WDR75, SNAPIN,
CETN2

Screen: Cell-essential genes in MFE-296
Genes with a Scaled Bayesian Factor (BF) greater than 0 were identified as fitness genes (hits) for this cell line in this CRISPR screen. The modified BAGEL analysis computed gene-level BFs by the sgRNAs by averaging them instead of summing them. A 5% FDR threshold was used.
Cells: MFE-296 (Endometrial Cancer Cell Line)
Setup: Timecourse, 14 Days
Phenotype: cell proliferation
